Indacaterol (maleate)_LoVo
Homo sapiens, Harmonizome dataset Tahoe Therapeutics Tahoe 100M Perturbation Atlas

Indacaterol (maleate) perturbation in LoVo cell line (Tahoe Therapeutics)

Set type: drug perturbation
Association: gene-drug perturbation associations by differential expression of gene following drug perturbation
Measurement: gene expression by RNA-seq

Increased expression (100):
- EPS8 (EGFR pathway substrate 8, signaling adaptor)
- MDM2 (MDM2 proto-oncogene)
- SLCO1B3 (solute carrier organic anion transporter family member 1B3)
- VCL (vinculin)
- GOLGA4 (golgin A4)
- EZR (ezrin)
- UBE2H (ubiquitin conjugating enzyme E2 H)
- PRSS3 (serine protease 3)
- FLNB (filamin B)
- GFPT1 (glutamine--fructose-6-phosphate transaminase 1)
- DSCAM (DS cell adhesion molecule)
- SERPINB5 (serpin family B member 5)
- MYO6 (myosin VI)
- RBM39 (RNA binding motif protein 39)
- SHROOM3 (shroom family member 3)
- CEP95 (centrosomal protein 95)
- LAMB3 (laminin subunit beta 3)
- PTPRR (protein tyrosine phosphatase receptor type R)
- ITGA6 (integrin subunit alpha 6)
- ABHD17C (abhydrolase domain containing 17C, depalmitoylase)
- RHPN2 (rhophilin Rho GTPase binding protein 2)
- LRRC1 (leucine rich repeat containing 1)
- PLAC8 (placenta associated 8)
- RPL14 (ribosomal protein L14)
- GARS1 (glycyl-tRNA synthetase 1)
- MYOF (myoferlin)
- OGA (O-GlcNAcase)
- PPP2R2A (protein phosphatase 2 regulatory subunit Balpha)
- KMT2C (lysine methyltransferase 2C)
- PRELID2 (PRELI domain containing 2)
- ANXA11 (annexin A11)
- MON2 (MON2 regulator of endosome-to-Golgi trafficking)
- MARCHF6 (membrane associated ring-CH-type finger 6)
- RNF19A (ring finger protein 19A, RBR E3 ubiquitin protein ligase)
- ACTN4 (actinin alpha 4)
- TRIM2 (tripartite motif containing 2)
- USP3 (ubiquitin specific peptidase 3)
- PLAUR (plasminogen activator, urokinase receptor)
- CDC42BPA (CDC42 binding protein kinase alpha)
- ESYT2 (extended synaptotagmin 2)
- CTNND1 (catenin delta 1)
- EIF4B (eukaryotic translation initiation factor 4B)
- VPS37B (VPS37B subunit of ESCRT-I)
- CDK19 (cyclin dependent kinase 19)
- ETNK1 (ethanolamine kinase 1)
- DSG3 (desmoglein 3)
- TAF1D (TATA-box binding protein associated factor, RNA polymerase I subunit D)
- SLMAP (sarcolemma associated protein)
- ST14 (ST14 transmembrane serine protease matriptase)
- TMEM41B (transmembrane protein 41B)
- ITPRID2 (ITPR interacting domain containing 2)
- EIF3A (eukaryotic translation initiation factor 3 subunit A)
- NKTR (natural killer cell triggering receptor)
- RAP1B (RAP1B, member of RAS oncogene family)
- TBL1XR1 (TBL1X/Y related 1)
- KCNK1 (potassium two pore domain channel subfamily K member 1)
- USP53 (ubiquitin specific peptidase 53)
- PTPN12 (protein tyrosine phosphatase non-receptor type 12)
- ANLN (anillin, actin binding protein)
- TRA2A (transformer 2 alpha homolog)
- TJP1 (tight junction protein 1)
- SBF2 (SET binding factor 2)
- ZFC3H1 (zinc finger C3H1-type containing)
- SLC35A3 (solute carrier family 35 member A3)
- NF1 (neurofibromin 1)
- OSBPL3 (oxysterol binding protein like 3)
- BAIAP2L1 (BAR/IMD domain containing adaptor protein 2 like 1)
- PRAG1 (PEAK1 related, kinase-activating pseudokinase 1)
- RRBP1 (ribosome binding protein 1)
- LAMA4 (laminin subunit alpha 4)
- UBR5 (ubiquitin protein ligase E3 component n-recognin 5)
- MED13L (mediator complex subunit 13L)
- ZMYM2 (zinc finger MYM-type containing 2)
- RAB1A (RAB1A, member RAS oncogene family)
- AFDN (afadin, adherens junction formation factor)
- TUT4 (terminal uridylyl transferase 4)
- RBPJ (recombination signal binding protein for immunoglobulin kappa J region)
- PPFIA1 (PPFI scaffold protein A1)
- CDC42SE2 (CDC42 small effector 2)
- COG5 (component of oligomeric golgi complex 5)
- RAB6A (RAB6A, member RAS oncogene family)
- DSPP (dentin sialophosphoprotein)
- ARHGEF12 (Rho guanine nucleotide exchange factor 12)
- SCAF8 (SR-related CTD associated factor 8)
- B4GALNT3 (beta-1,4-N-acetyl-galactosaminyltransferase 3)
- THOC2 (THO complex subunit 2)
- STRN3 (striatin 3)
- FHIP1A (FHF complex subunit HOOK interacting protein 1A)
- RLF (RLF zinc finger)
- PAN3 (poly(A) specific ribonuclease subunit PAN3)
- PIK3C2A (phosphatidylinositol-4-phosphate 3-kinase catalytic subunit type 2 alpha)
- DGKD (diacylglycerol kinase delta)
- TTC3 (tetratricopeptide repeat domain 3)
- STARD4 (StAR related lipid transfer domain containing 4)
- PTEN (phosphatase and tensin homolog)
- AKAP9 (A-kinase anchoring protein 9)
- KLF3 (KLF transcription factor 3)
- LUC7L2 (LUC7 like 2, pre-mRNA splicing factor)
- MAP3K2 (mitogen-activated protein kinase kinase kinase 2)
- ASNS (asparagine synthetase (glutamine-hydrolyzing))

Decreased expression (100):
- GAPDH (glyceraldehyde-3-phosphate dehydrogenase)
- RPLP1 (ribosomal protein lateral stalk subunit P1)
- RPS6 (ribosomal protein S6)
- HSP90B1 (heat shock protein 90 beta family member 1)
- HSP90AA1 (heat shock protein 90 alpha family class A member 1)
- RPS8 (ribosomal protein S8)
- RPS27A (ribosomal protein S27a)
- RPS12 (ribosomal protein S12)
- PDE4D (phosphodiesterase 4D)
- UBC (ubiquitin C)
- PKM (pyruvate kinase M1/2)
- RPL23 (ribosomal protein L23)
- PABPC1 (poly(A) binding protein cytoplasmic 1)
- RPS19 (ribosomal protein S19)
- EEF2 (eukaryotic translation elongation factor 2)
- RPLP0 (ribosomal protein lateral stalk subunit P0)
- PHLDA1 (pleckstrin homology like domain family A member 1)
- TPT1 (tumor protein, translationally-controlled 1)
- CD55 (CD55 molecule (Cromer blood group))
- RPS25 (ribosomal protein S25)
- PTMA (prothymosin alpha)
- RPS23 (ribosomal protein S23)
- PDIA3 (protein disulfide isomerase family A member 3)
- RPL37A (ribosomal protein L37a)
- LOC112694756 (uncharaterized LOC112694756)
- IL1RAPL1 (interleukin 1 receptor accessory protein like 1)
- HSP90AB1 (heat shock protein 90 alpha family class B member 1)
- RACK1 (receptor for activated C kinase 1)
- ZSWIM6 (zinc finger SWIM-type containing 6)
- RPLP2 (ribosomal protein lateral stalk subunit P2)
- POTEF (POTE ankyrin domain family member F)
- RPL9 (ribosomal protein L9)
- RPL11 (ribosomal protein L11)
- LDHA (lactate dehydrogenase A)
- MYO1E (myosin IE)
- ACTG1 (actin gamma 1)
- RPS17 (ribosomal protein S17)
- RPS13 (ribosomal protein S13)
- FAT1 (FAT atypical cadherin 1)
- HNRNPA2B1 (heterogeneous nuclear ribonucleoprotein A2/B1)
- RPL31 (ribosomal protein L31)
- RPL26 (ribosomal protein L26)
- RPL34 (ribosomal protein L34)
- SLC12A2 (solute carrier family 12 member 2)
- RPS3 (ribosomal protein S3)
- EEF1G (eukaryotic translation elongation factor 1 gamma)
- PCBP2 (poly(rC) binding protein 2)
- HSPD1 (heat shock protein family D (Hsp60) member 1)
- ENO1 (enolase 1)
- RPL28 (ribosomal protein L28)
- RPL12 (ribosomal protein L12)
- INTS6 (integrator complex subunit 6)
- RPL35A (ribosomal protein L35a)
- RPL37 (ribosomal protein L37)
- EEF1A1 (eukaryotic translation elongation factor 1 alpha 1)
- SLC38A2 (solute carrier family 38 member 2)
- KRT18 (keratin 18)
- RPS14 (ribosomal protein S14)
- RPS27 (ribosomal protein S27)
- RPS11 (ribosomal protein S11)
- RPS5 (ribosomal protein S5)
- RPS20 (ribosomal protein S20)
- RPS16 (ribosomal protein S16)
- HLA-B (major histocompatibility complex, class I, B)
- P4HB (prolyl 4-hydroxylase subunit beta)
- RPL8 (ribosomal protein L8)
- RPS29 (ribosomal protein S29)
- NPM1 (nucleophosmin 1)
- TMSB10 (thymosin beta 10)
- PTPRB (protein tyrosine phosphatase receptor type B)
- CATSPERB (catsper channel auxiliary subunit beta)
- DNAJA1 (DnaJ heat shock protein family (Hsp40) member A1)
- ASPH (aspartate beta-hydroxylase)
- RPL4 (ribosomal protein L4)
- LRRC23 (leucine rich repeat containing 23)
- RPS24 (ribosomal protein S24)
- F3 (coagulation factor III, tissue factor)
- EGFR (epidermal growth factor receptor)
- RIMKLB (ribosomal modification protein rimK like family member B)
- RPL36 (ribosomal protein L36)
- CEACAM5 (CEA cell adhesion molecule 5)
- RNF213 (ring finger protein 213)
- RPL17-C18orf32 (RPL17-C18orf32 readthrough)
- NAP1L1 (nucleosome assembly protein 1 like 1)
- HSPA5 (heat shock protein family A (Hsp70) member 5)
- SPINK13 (serine peptidase inhibitor Kazal type 13)
- CALM1 (calmodulin 1)
- CTNNA1 (catenin alpha 1)
- RPL19 (ribosomal protein L19)
- RPL30 (ribosomal protein L30)
- AGR2 (anterior gradient 2, protein disulphide isomerase family member)
- CAV2 (caveolin 2)
- RPL3 (ribosomal protein L3)
- RPL7 (ribosomal protein L7)
- HMGA1 (high mobility group AT-hook 1)
- GPRC5A (G protein-coupled receptor class C group 5 member A)
- APLP2 (amyloid beta precursor like protein 2)
- ARIH1 (ariadne RBR E3 ubiquitin protein ligase 1)
- RPS4X (ribosomal protein S4 X-linked)
- RPL21 (ribosomal protein L21)
